Organism: Homo sapiens
Source: Enrichr library LINCS L1000 Chem Pert
Set type: genes differentially expressed after treatment with a drug or compound
Resource: https://clue.io/

Up-regulated or higher (29):
- AHNAK (AHNAK nucleoprotein)
- APOE (apolipoprotein E)
- ATF1 (activating transcription factor 1)
- ATP6V1E1 (ATPase H+ transporting V1 subunit E1)
- BBS4 (Bardet-Biedl syndrome 4)
- BTF3P11 (basic transcription factor 3 pseudogene 11)
- CD4 (CD4 molecule)
- DKK3 (dickkopf Wnt signaling pathway inhibitor 3)
- DR1 (down-regulator of transcription 1)
- ESR1 (estrogen receptor 1)
- GRID2 (glutamate ionotropic receptor delta type subunit 2)
- HNRNPH3 (heterogeneous nuclear ribonucleoprotein H3)
- HOXA11 (homeobox A11)
- HTR3A (5-hydroxytryptamine receptor 3A)
- IL16 (interleukin 16)
- POLR1HASP (POLR1H antisense, pseudogene)
- PRKCI (protein kinase C iota)
- RAD50 (RAD50 double strand break repair protein)
- RTN3 (reticulon 3)
- SRCAP (Snf2 related CREBBP activator protein)
- ZNF839 (zinc finger protein 839)
- ZNF84 (zinc finger protein 84)
- ZNF93 (zinc finger protein 93)
- ZNHIT1 (zinc finger HIT-type containing 1)
- ZNRF4 (zinc and ring finger 4)
- ZP2 (zona pellucida glycoprotein 2)
- ZPBP (zona pellucida binding protein)
- ZRSR2 (zinc finger CCCH-type, RNA binding motif and serine/arginine rich 2)
- ZZEF1 (zinc finger ZZ-type and EF-hand domain containing 1)

Down-regulated or lower (6):
DUSP4 RAI14 ZSWIM1 FAM114A2 ZSCAN5A NTRK2

Set: CPC003 PC3 24H-le 135-10.0
